# SPDEF KD HUMAN GSE48928 CREEDSID GENE 2897 UP

Organism: Homo sapiens
Source: ChEA3 benchmark signatures
Content: genes that go up after a single transcription factor is knocked out, knocked down or overexpressed (GEO study)

Genes (286):
PRSS8 MRS2 TMEM117 CHST7 H2AC13 H2AC25 FBXO32 MB CDH1 UBD HRK CASC15 BCAS1 LZTS1 TMEM26 SNORA12 H2AC18 OR2A4 AXIN2 DHRS2 S100A9 CRISPLD2 MSMB PPP1R15A ANKRD50
PRKCE TAX1BP1 UBE2H HSDL1 CLTRN MOCOS SUSD1 FAM171A1 ADPRM LHFPL2 GLRX VPS26C BCAS3 PHLPP2 HECTD1 APP LARP6 PLEKHG4 DNAAF1 ABRACL RAB32 LINC01291 LMO4 LXN SPATS2L
PCP4 ANKRD1 PGAP6 H2AC8 DNAAF11 SNAR-A1 CEMIP2 CYP1B1 MIR564 BEX2 KCTD13 MGAT4A RABAC1 PRRG1 STIM1 HECW2 ACAA2 AQP3 GPNMB CEP350 TRAFD1 WSB1 CBX4 TUBB2B NIBAN1
ITGAV NFIL3 NES SYNGR3 SLC35C1 DNAJC12 GALNT4 BIK SMAD7 DIP2B TP53 ATXN1 ISG20 OSR2 ABHD12 SMCHD1 SLC35D2 DDIT3 NFE2L2 SLC24A3 SCARB1 PTPRG IRF1 SOX4 SLFN11
RNU1-28P FOS NRCAM TPM4 CHRNB1 NECTIN4 SERPINA5 ACSM4 CNNM4 TESC RNFT1 TSKU ZNF385A TENT4B CEBPB AGR2 ASB9 CLDND1 GDF15 RFTN1 CEACAM5 ERV3-1 BHLHE40 RENBP H2BC8
MAFB SELENOM PODXL SLC25A36 KIAA0513 NOMO3 QSOX1 H2AC19 FHIP2A GULP1 TBC1D9 PUS7L ID3 MKNK2 HES1 LYN FTL GBP7 NFKBIA SQSTM1 ITPRID2 PLA2G10 KLF6 PRIMPOL AGPAT3
AKAP8L SLC7A2 TMEM181 MB21D2 FXYD4 KYNU RDH10 CKAP4 BAMBI ZNF791 LEFTY1 DOC2B KIRREL3 APOE SERPINA3 GARRE1 TUFT1 RFX1 LTBR PSMD6-AS2 ACOX2 TARS3 RMDN3 NEU1 CMBL
GCHFR SELENBP1 USP3 GPR137B PABPC1 HCCS SCAPER SIPA1L2 MIR508 YRDC JUN RGS13 FAM234B COL24A1 H2BC12 MYO5A KCTD20 SLC16A9 GOLT1A ZNF286A TBX2 OPN3 GPRC5A PAWR EVL
RRAGD FUCA1 OTULINL CMTR2 IRX5 ATOSA LURAP1L RHOBTB3 CRABP2 ANKRD10 IRS1 FAM3C LNX2 RASD1 TMEM196 ENTREP1 SYNJ2 H2BC11 TMEM248 TMEM54 JARID2 GAS5 SFXN2 MIDN UVRAG
FSTL3 APOD H19 MARCKSL1 CEACAM6 CDKN1C ELF1 PBX3 ABTB2 MIR21 VAMP3 ZNF679 PAPSS2 PTDSS2 WDR88 HMOX1 ANXA9 HEBP1 S100P SACK1B LINC00667 IPO7 SLC39A6 CNST ZSWIM6
RNU1-1 CXCL12 ASCL1 TRIB1 MYLIP SHOC2 ARHGEF40 PUM2 H4C8 TAS2R40 CERS2 TLE1 UCP2 RAD23A DNM1L HOXC13 CRY2 STC1 CALCR DBP NBL1 IGFBP2 TANC2 RNF103 H2AC20
EIF2AK3 MINDY1 CKB E2F5 PRKAR2B RND1 TGFBI INHBE GPER1 ANO6 ADRA2B
